HI-TOPK-032_Hs 766T
Homo sapiens, Harmonizome dataset Tahoe Therapeutics Tahoe 100M Perturbation Atlas

HI-TOPK-032 perturbation in Hs 766T cell line (Tahoe Therapeutics)

Set type: drug perturbation
Association: gene-drug perturbation associations by differential expression of gene following drug perturbation
Measurement: gene expression by RNA-seq

Increased expression (100):
- TPT1 (tumor protein, translationally-controlled 1)
- CLU (clusterin)
- GAPDH (glyceraldehyde-3-phosphate dehydrogenase)
- RPS6 (ribosomal protein S6)
- RPS8 (ribosomal protein S8)
- RPLP2 (ribosomal protein lateral stalk subunit P2)
- ENO1 (enolase 1)
- RPS12 (ribosomal protein S12)
- RPS3 (ribosomal protein S3)
- S100A10 (S100 calcium binding protein A10)
- SRRM2 (serine/arginine repetitive matrix 2)
- LMO7 (LIM domain 7)
- MBNL1 (muscleblind like splicing regulator 1)
- TMSB4X (thymosin beta 4 X-linked)
- UBC (ubiquitin C)
- RPS25 (ribosomal protein S25)
- HSP90AA1 (heat shock protein 90 alpha family class A member 1)
- ERC2 (ELKS/RAB6-interacting/CAST family member 2)
- RPS13 (ribosomal protein S13)
- RPL37 (ribosomal protein L37)
- RPL31 (ribosomal protein L31)
- NPM1 (nucleophosmin 1)
- PDE4D (phosphodiesterase 4D)
- RPS19 (ribosomal protein S19)
- IFITM3 (interferon induced transmembrane protein 3)
- RPL26 (ribosomal protein L26)
- RPL11 (ribosomal protein L11)
- TMSB10 (thymosin beta 10)
- HSP90AB1 (heat shock protein 90 alpha family class B member 1)
- HLA-B (major histocompatibility complex, class I, B)
- RPL37A (ribosomal protein L37a)
- RPL12 (ribosomal protein L12)
- PTMA (prothymosin alpha)
- B2M (beta-2-microglobulin)
- IFI6 (interferon alpha inducible protein 6)
- ITGA2 (integrin subunit alpha 2)
- RPL8 (ribosomal protein L8)
- CD44 (CD44 molecule (IN blood group))
- RPS14 (ribosomal protein S14)
- TXNIP (thioredoxin interacting protein)
- MT1E (metallothionein 1E)
- RPS27A (ribosomal protein S27a)
- CD55 (CD55 molecule (Cromer blood group))
- RPL36A (ribosomal protein L36a)
- RPL5 (ribosomal protein L5)
- FOXP1 (forkhead box P1)
- HSP90B1 (heat shock protein 90 beta family member 1)
- RPL19 (ribosomal protein L19)
- IFITM1 (interferon induced transmembrane protein 1)
- RPL23 (ribosomal protein L23)
- MT2A (metallothionein 2A)
- CALM2 (calmodulin 2)
- RPS21 (ribosomal protein S21)
- RACK1 (receptor for activated C kinase 1)
- IFI27 (interferon alpha inducible protein 27)
- IFI44L (interferon induced protein 44 like)
- RPS17 (ribosomal protein S17)
- ASPH (aspartate beta-hydroxylase)
- RPL21 (ribosomal protein L21)
- SP100 (SP100 nuclear body protein)
- ETS2 (ETS proto-oncogene 2, transcription factor)
- BCAR3 (BCAR3 adaptor protein, NSP family member)
- S100A9 (S100 calcium binding protein A9)
- DSTN (destrin, actin depolymerizing factor)
- EIF1 (eukaryotic translation initiation factor 1)
- RPS27 (ribosomal protein S27)
- STAU1 (staufen double-stranded RNA binding protein 1)
- RPL36 (ribosomal protein L36)
- PSMA7 (proteasome 20S subunit alpha 7)
- MKI67 (marker of proliferation Ki-67)
- EIF2AK2 (eukaryotic translation initiation factor 2 alpha kinase 2)
- RPL34 (ribosomal protein L34)
- FTL (ferritin light chain)
- NAP1L1 (nucleosome assembly protein 1 like 1)
- RPL32 (ribosomal protein L32)
- ASTN2 (astrotactin 2)
- RPL17-C18orf32 (RPL17-C18orf32 readthrough)
- RPL7A (ribosomal protein L7a)
- PRRC2C (proline rich coiled-coil 2C)
- EEF2 (eukaryotic translation elongation factor 2)
- PLAT (plasminogen activator, tissue type)
- RPS23 (ribosomal protein S23)
- RPS4X (ribosomal protein S4 X-linked)
- APLP2 (amyloid beta precursor like protein 2)
- CALR (calreticulin)
- HSPA8 (heat shock protein family A (Hsp70) member 8)
- TIMP3 (TIMP metallopeptidase inhibitor 3)
- SAMD9 (sterile alpha motif domain containing 9)
- H1-0 (H1.0 linker histone)
- RPL35 (ribosomal protein L35)
- DUSP4 (dual specificity phosphatase 4)
- KTN1 (kinectin 1)
- YWHAB (tyrosine 3-monooxygenase/tryptophan 5-monooxygenase activation protein beta)
- HLA-E (major histocompatibility complex, class I, E)
- RPL38 (ribosomal protein L38)
- STC1 (stanniocalcin 1)
- DNAJA1 (DnaJ heat shock protein family (Hsp40) member A1)
- ITGA6 (integrin subunit alpha 6)
- LRRFIP1 (LRR binding FLII interacting protein 1)
- RPL9 (ribosomal protein L9)

Decreased expression (100):
- TRIO (trio Rho guanine nucleotide exchange factor)
- ADAMTS16 (ADAM metallopeptidase with thrombospondin type 1 motif 16)
- SULF1 (sulfatase 1)
- PALM2AKAP2 (PALM2 and AKAP2 fusion)
- IL1RAPL1 (interleukin 1 receptor accessory protein like 1)
- ABI3BP (ABI family member 3 binding protein)
- KCNMA1 (potassium calcium-activated channel subfamily M alpha 1)
- NAMPT (nicotinamide phosphoribosyltransferase)
- NAV2 (neuron navigator 2)
- PSD3 (pleckstrin and Sec7 domain containing 3)
- RBM39 (RNA binding motif protein 39)
- FUT8 (fucosyltransferase 8)
- GRB10 (growth factor receptor bound protein 10)
- ARFGEF2 (ARF guanine nucleotide exchange factor 2)
- SLC35F3 (solute carrier family 35 member F3)
- CDH11 (cadherin 11)
- EFHD2 (EF-hand domain family member D2)
- HSPG2 (heparan sulfate proteoglycan 2)
- POTEF (POTE ankyrin domain family member F)
- PHLDB2 (pleckstrin homology like domain family B member 2)
- MYOF (myoferlin)
- SBF2 (SET binding factor 2)
- HIVEP3 (HIVEP zinc finger 3)
- PODXL (podocalyxin like)
- HERC4 (HECT and RLD domain containing E3 ubiquitin protein ligase 4)
- FNIP1 (folliculin interacting protein 1)
- ERO1A (endoplasmic reticulum oxidoreductase 1 alpha)
- PDLIM5 (PDZ and LIM domain 5)
- DPYD (dihydropyrimidine dehydrogenase)
- DDX60 (DExD/H-box helicase 60)
- LAMA5 (laminin subunit alpha 5)
- DDX17 (DEAD-box helicase 17)
- RIGI (RNA sensor RIG-I)
- HSPA5 (heat shock protein family A (Hsp70) member 5)
- RUNX1 (RUNX family transcription factor 1)
- ZC3HAV1 (zinc finger CCCH-type containing, antiviral 1)
- MBOAT2 (membrane bound glycerophospholipid O-acyltransferase 2)
- ALCAM (activated leukocyte cell adhesion molecule)
- SLCO4A1 (solute carrier organic anion transporter family member 4A1)
- ZCCHC7 (zinc finger CCHC-type containing 7)
- ZMYND8 (zinc finger MYND-type containing 8)
- SCD (stearoyl-CoA desaturase)
- COG5 (component of oligomeric golgi complex 5)
- NDRG1 (N-myc downstream regulated 1)
- RAD51B (RAD51 paralog B)
- KIAA1217 (KIAA1217)
- ARHGEF10 (Rho guanine nucleotide exchange factor 10)
- ASAP1 (ArfGAP with SH3 domain, ankyrin repeat and PH domain 1)
- ADAMTS6 (ADAM metallopeptidase with thrombospondin type 1 motif 6)
- C4BPB (complement component 4 binding protein beta)
- TMEM165 (transmembrane protein 165)
- GPRC5A (G protein-coupled receptor class C group 5 member A)
- GNAS (GNAS complex locus)
- TNS3 (tensin 3)
- FN1 (fibronectin 1)
- SHC1 (SHC adaptor protein 1)
- FOXO3 (forkhead box O3)
- CYB5R3 (cytochrome b5 reductase 3)
- BHLHE40 (basic helix-loop-helix family member e40)
- PTPRJ (protein tyrosine phosphatase receptor type J)
- SUCO (SUN domain containing ossification factor)
- DLG1 (discs large MAGUK scaffold protein 1)
- F3 (coagulation factor III, tissue factor)
- PLS3 (plastin 3)
- ANO1 (anoctamin 1)
- DIAPH3 (diaphanous related formin 3)
- GLS2 (glutaminase 2)
- ARHGAP26 (Rho GTPase activating protein 26)
- PCDH9 (protocadherin 9)
- FRMD4B (FERM domain containing 4B)
- DDX60L (DExD/H-box 60 like)
- ANKRD33B (ankyrin repeat domain 33B)
- LOXL2 (lysyl oxidase like 2)
- CELSR1 (cadherin EGF LAG seven-pass G-type receptor 1)
- RASAL2 (RAS protein activator like 2)
- SRGAP1 (SLIT-ROBO Rho GTPase activating protein 1)
- SPATS2 (spermatogenesis associated serine rich 2)
- NT5C2 (5'-nucleotidase, cytosolic II)
- SPAG9 (sperm associated antigen 9)
- ARF4 (ARF GTPase 4)
- SEC24D (SEC24 homolog D, COPII component)
- ABLIM3 (actin binding LIM protein family member 3)
- THBD (thrombomodulin)
- MON2 (MON2 regulator of endosome-to-Golgi trafficking)
- ANXA5 (annexin A5)
- SOD2 (superoxide dismutase 2)
- RNF38 (ring finger protein 38)
- SEC24A (SEC24 homolog A, COPII component)
- SLC45A4 (solute carrier family 45 member 4)
- NBEAL1 (neurobeachin like 1)
- HMGA2 (high mobility group AT-hook 2)
- APAF1 (apoptotic peptidase activating factor 1)
- ZNF217 (zinc finger protein 217)
- TMEM135 (transmembrane protein 135)
- ETS1 (ETS proto-oncogene 1, transcription factor)
- KIAA1549L (KIAA1549 like)
- TAGLN2 (transgelin 2)
- SEMA4B (semaphorin 4B)
- DENND2C (DENN domain containing 2C)
- NDFIP1 (Nedd4 family interacting protein 1)
